Organism: Homo sapiens
Source: Enrichr library LINCS L1000 Chem Pert
Set type: genes differentially expressed after treatment with a drug or compound
Resource: https://clue.io/

Up-regulated or higher (105):
- ADIRF (adipogenesis regulatory factor)
- AGR2 (anterior gradient 2, protein disulphide isomerase family member)
- AHNAK2 (AHNAK nucleoprotein 2)
- AKAP12 (A-kinase anchoring protein 12)
- APOD (apolipoprotein D)
- AREG (amphiregulin)
- ASNS (asparagine synthetase (glutamine-hydrolyzing))
- BHLHE41 (basic helix-loop-helix family member e41)
- BLNK (B cell linker)
- CA12 (carbonic anhydrase 12)
- CCN2 (cellular communication network factor 2)
- CD24 (CD24 molecule)
- CD9 (CD9 molecule)
- CDKN1A (cyclin dependent kinase inhibitor 1A)
- CDKN2A (cyclin dependent kinase inhibitor 2A)
- CEACAM6 (CEA cell adhesion molecule 6)
- CHGB (chromogranin B)
- CHIC2 (cysteine rich hydrophobic domain 2)
- CHMP6 (charged multivesicular body protein 6)
- CHRDL1 (chordin like 1)
- CLDN3 (claudin 3)
- CLDN7 (claudin 7)
- COL14A1 (collagen type XIV alpha 1 chain)
- CRISP3 (cysteine rich secretory protein 3)
- CRYBG1 (crystallin beta-gamma domain containing 1)
- CST1 (cystatin SN)
- CSTA (cystatin A)
- CTSD (cathepsin D)
- CX3CL1 (C-X3-C motif chemokine ligand 1)
- CXCL13 (C-X-C motif chemokine ligand 13)
- CXCL2 (C-X-C motif chemokine ligand 2)
- CYFIP2 (cytoplasmic FMR1 interacting protein 2)
- CYP4B1 (cytochrome P450 family 4 subfamily B member 1)
- DDB2 (damage specific DNA binding protein 2)
- DDIT4 (DNA damage inducible transcript 4)
- DHRS2 (dehydrogenase/reductase 2)
- DUSP4 (dual specificity phosphatase 4)
- EHD3 (EH domain containing 3)
- EMP2 (epithelial membrane protein 2)
- GDF15 (growth differentiation factor 15)
- GMPR (guanosine monophosphate reductase)
- GSN (gelsolin)
- GULP1 (GULP PTB domain containing engulfment adaptor 1)
- HPCAL1 (hippocalcin like 1)
- HTATIP2 (HIV-1 Tat interactive protein 2)
- IGFBP4 (insulin like growth factor binding protein 4)
- INHBB (inhibin subunit beta B)
- ITGB5 (integrin subunit beta 5)
- KCNN4 (potassium calcium-activated channel subfamily N member 4)
- KIF5C (kinesin family member 5C)
- KRT15 (keratin 15)
- KRT18 (keratin 18)
- KRT19 (keratin 19)
- KRT7 (keratin 7)
- KRT81 (keratin 81)
- LOC100505650
- LRP10 (LDL receptor related protein 10)
- LXN (latexin)
- MAOB (monoamine oxidase B)
- MDM2 (MDM2 proto-oncogene)
- MMP7 (matrix metallopeptidase 7)
- MMP9 (matrix metallopeptidase 9)
- MTCL1 (microtubule crosslinking factor 1)
- NEBL (nebulette)
- NUPR1 (nuclear protein 1, transcriptional regulator)
- OLFML3 (olfactomedin like 3)
- OSBPL10 (oxysterol binding protein like 10)
- PAWR (pro-apoptotic WT1 regulator)
- PEG3 (paternally expressed 3)
- PERP (p53 apoptosis effector related to PMP22)
- PHLDA2 (pleckstrin homology like domain family A member 2)
- PLPP2 (phospholipid phosphatase 2)
- PPL (periplakin)
- PRKX (protein kinase cAMP-dependent X-linked catalytic subunit)
- PROM1 (prominin 1)
- PXDN (peroxidasin)
- RAP1GAP (RAP1 GTPase activating protein)
- RARRES1 (retinoic acid receptor responder 1)
- RARRES2 (retinoic acid receptor responder 2)
- RGS5 (regulator of G protein signaling 5)
- RNF128 (ring finger protein 128)
- S100A11 (S100 calcium binding protein A11)
- S100P (S100 calcium binding protein P)
- SCGB1D2 (secretoglobin family 1D member 2)
- SCGB2A1 (secretoglobin family 2A member 1)
- SCGB2A2 (secretoglobin family 2A member 2)
- SCNN1A (sodium channel epithelial 1 subunit alpha)
- SCPEP1 (serine carboxypeptidase 1)
- SOX4 (SRY-box transcription factor 4)
- SPINT2 (serine peptidase inhibitor, Kunitz type 2)
- SQOR (sulfide quinone oxidoreductase)
- SQSTM1 (sequestosome 1)
- SRPX (sushi repeat containing protein X-linked)
- TACC2 (transforming acidic coiled-coil containing protein 2)
- TACSTD2 (tumor associated calcium signal transducer 2)
- TARBP1 (tRNA guanosine 2 -O-methyltransferase TARBP1)
- TGM2 (transglutaminase 2)
- TIMP1 (TIMP metallopeptidase inhibitor 1)
- TM4SF1 (transmembrane 4 L six family member 1)
- TNNT1 (troponin T1, slow skeletal type)
- TSC22D1 (TSC22 domain family member 1)
- VAMP8 (vesicle associated membrane protein 8)
- VDAC1 (voltage dependent anion channel 1)
- VWF (von Willebrand factor)
- ZMAT3 (zinc finger matrin-type 3)

Down-regulated or lower (52):
STMN1, SNRPB, PRKAR2B, RSRP1, DLC1, PXMP2, COPS7A, NIBAN1, COL1A2, HSPA8, PSMD10, IGKV4-1, LUC7L3, EFNB2, POLE2, TYRP1, RPS5, MBNL2, EPHA4, FKBP1A, PLEKHJ1, POLR2L, RPL31, AMD1, ERBIN,
F3, ATP5MJ, HEBP1, JCHAIN, FGFR3, ENC1, SELENOW, ADI1, IGFBP5, PSRC1, PTP4A2, TAGLN2, ADD3, AQP4, CCDC86, FNTA, SLC16A1, ANAPC15, C6orf62, TMPO, GLIPR1, SRSF7, H4C3, VGLL4, MYBL1,
PIP4K2A, GTF2A2

Gene set: LJP007 MCF7 24H-tivozanib-10
